Organism: Homo sapiens
Source: Harmonizome dataset NIBR DRUG-seq U2OS MoA Box Gene Expression Profiles
Set type: drug perturbation
Association: gene-drug perturbation associations by differential expression of gene following drug perturbation
Measurement: gene expression by RNA-seq

Increased expression (6):
- CSNK2B (casein kinase 2 beta)
- VTA1 (vesicle trafficking 1)
- DNAJC8 (DnaJ heat shock protein family (Hsp40) member C8)
- CST3 (cystatin C)
- RPSA (ribosomal protein SA)
- RPL35 (ribosomal protein L35)

Decreased expression (2):
NKX2-5, MED14

Gene set: BB-79-GA42_0.1uM
Dose=0.1uM, Pratol (Novartis, 5320693)
Link: https://pubchem.ncbi.nlm.nih.gov/compound/5320693
